# Etoposide-100 mg/kg in Corn Oil-Rat-Liver-3d

Organism: Rattus norvegicus
Source: Enrichr library DrugMatrix
Set type: genes differentially expressed in rat or human cells and tissues after a compound
Resource: https://ntp.niehs.nih.gov/drugmatrix/

Up-regulated or higher (301):
Mbl1 Txndc15 Srsf11 Plekhb1 Pemt Esd Fabp7 Tuba1b Suclg1 Ghr Ldhal1 Itih4 Cstb Tmem205 Glyatl2 Ncoa1 Ndufv2 Chmp5 C17h6orf62-ps1 Pgrmc1 Cyp2c22 Dcxr Slc25a20 Lamtor4 RT1-Da
Zfp410 Tsku Selenof Rida Acaa2 Pcbp1 Dnaja2 Notch2 Dnmt1 Hprt1 Tmub1 Icam1 Pyroxd2 Lypla1 Akr1a1 Vmp1 Bsg Etfb Pfkfb1 Gc Churc1 Ninj1 Chpt1 Ifngr1 Ces1c
Pmvk Ttn Adora1 Dnajc12 Ubl4a Nrep Ndufs2 Mgmt Asgr2 Armc10 Pbld1 Sult1a1 Orm1 Rexo4 Rpl10 Upb1 Proc Mta2 Rpl6 Ugdh Glul Mdh2 Arf4 Fads2 Psmb4
Tspan31 Fam162a Bcap31 Sec11c Pabir1 Map2k5 Asic3 Cpq Ccl6 Ephx1 Adhfe1 Vdac3 Diaph1 Cox7b Itih3 Gdi2 Spp2 Acadm Yipf1 Shmt2 Prph Nr2f6 Mogs Chordc1 Nop10
Mrpl53 Cpt1a Slc22a1 Tm9sf1 Canx Serpina7 Gars1 Pacc1 Glmp Rps19 Acaa1b Gamt Tpt1 Cmbl Usp14 Ndufa5 Pfdn1 Mlycd Amfr Tbca Stard7 Cela1 Rpl35a Rdh10 Fabp1
Mrps25 Rpsa Rnase4 Crym Rbbp7 Lcat Park7 Vrk3 Pck1 Fetub Uqcrh Sod2 Tmem14c Slc25a33 Gys2 Adtrp Hadh Fasn Rps20 Rpl32 Fbxw5 Zc3h15-ps3 Grpel1 Fahd2a Bkgd
Eef1b2 Sod1 Plau Akr1d1 Atp6v1f Sarnp Ankrd13c Bex3 Havcr1 Rps10 Aadat Timm21 Hnrnpk Gk Cyp4f6 Ccdc126 Fbxo9 Xpo1 Cbs Atp5mc1 Acat1 Bola1 Prdx1 Fmo1 Ebpl
Mrps16 Sf3b3 Atp5pb Calm3 Perp Nae1 Rps11 Hsd17b10 Tgoln2 Ndfip1 Abcb11 Nptxr Adi1 Rbis Skic8 Dram2 Tmt1a Cyp1a2 Hmg20b Rab29 Ces1e Vps35l Mif Ugp2 Pxmp2
Atp6v1c1 Cox7a2l Rps8 Camk1 Hibadh Hsd3b7 Micos10 Rbp1 Use1 Auh Cyp3a23-3a1 Ywhah Mrpl41 St3gal6 Decr1 Tmem183a Scp2 Apoa1 Pccb Cib1 Nme2 Rbm8a Haao Hmgb1 Zfand6
Mrps11 Acads Nme1 Coq9 Got2 Mgst1 Gclm Tubb4b Lamtor2 Cycs Ddc Wfdc2 Cyp3a18 Ddx27 Pmpca Vdac2 Tmem256 Timm8a1 Ndufb5 Hadhb Pon2 Cyb5a Vtn Psma5 Tram1
Sh2b1 Ndufaf8 Cxcl9 Hspe1 Sdf4 Cltc Aldh6a1 Rpl23 Psmc1 Gstt3 Slc35b3 Psme2 Psmb7 Acadl Babam2 Aadac Cth Mpc1 Akr7a3 Clta C3 Sephs2 Ran Rps7-ps20 Tmem150a
Cd74 Tacr1 Stau1 Depp1 Serp1 C13h1orf115 Timm13 Eif4e2 Mrps33 Hypk Gsta2 Aldh3a2 Pold4 Slc37a4 Atp5f1a Rab5if Serpina3n Acadvl Mrps35 Cyp7a1 Osbpl9 Commd9 Snw1 Atp5f1c Mtx2
Acox1

Down-regulated or lower (299):
Abca8a, Abcb6, Abcc2, Abcc6, Abcf2, Abi1, Acly, Acox2, Acsl1, Acsl4, Adam10, Adipor2, Adora3, Agrn, Agxt2, Ahcy, Akap4, Akr1c14, Alb, Alcam, Anapc11, Ang, Angel2, Anp32a, Apcs,
Apoa2, Apoa5, Apoc1, Apoe, Arf5, Arg1, Arl1, As3mt, Aspg, Tat, Atf3, Atp2b1, Atp5mc2, Avpr1a, Azgp1, Baat, Bacc1, Bag3, Btbd2, Btg2, C1qa, C1qb, C1qc, C4bpa, C4bpb,
C9, Ca3, Calm2, Cavin3, Ccdc80, Cd302, Cd63, Cdc42, Cdc50a, Cdip1, CES5, Cideb, Cisd1, Clp1, Cnot8, Col4a1, Comt, Copz1, Coq7, Cox5a, Cp, Cpb2, Cpd, Cpne3, Crat,
Crb3, Creg1, Csde1, Cxxc5, Cyp2a2, Cyp2c11, Cyp2e1, Dars1, Ddhd1, Ddx24, Ddx6, Depdc5, Dgat2, Dmgdh, Dnajb9, Dnajc3, Dpm2, Dpys, Ebp, Eci3, Eef2, Egfr, Eif5, Enpep, F5,
Fbp1, Fmo5, Fos, Fth1, G6pc1, Gadd45a, Galnt2, Gbe1, Gda, Gdf15, Gldc, Glod5, Gnpnat1, Golga7, Gsap, Gsta3, Gstp1, Hal, Hao2, Hccs, Hdac1, Helz2, Hmga2, Hmgb2l1, Hrg,
Hsd17b6, HSD3B, Hspa5, Ibsp, Icam2, Ier2, Immt, Inhbe, Irf2bpl, Jpt2, Jun, Jup, Kcna2, Khk, Klf6, Klf9, Pnp, Klkb1, Lamp2, Lman1, LOC685548, Lrp6, Lrrc42, Macrod1, Magt1,
Mat1a, Mcee, Med1, Mpdu1, Mrpl16, Mrpl30, Mrps5, Mrps7, Msl2, Mst1, Mtarc2, Mtdh, Myh9, Ndufb10, Ndufb11, Ndufb8, Ndufs7, Nedd4, Nf1, Nfib, Nipsnap3a, Nlgn2, Npc2, Nr0b2, Nr1h4,
Nsdhl, Nsmaf, Ntmt1, Nudt4, Onecut1, Osgin1, Otc, Oxa1l, P4hb, Palm2akap2, Papss2, Pcsk7, Pdk4, Pdlim5, Pecr, Pgam1, Pgap2, Pgap6, Phb2, Pigr, Pitpnb, Pklr, Plaat3, Plg, Plk2,
Plpp3, Pnrc1, Pon1, Popdc2, Ppa1, Ppif, Ppp1r3c, Ppp2r1b, Ppp3ca, Prlr, Prodh2, Psmd2, Psme1, Psmg1, Pts, Pttg1ip, Rab38, Rarres2, Rbm48, Rexo2, RGD1561181, RGD1565157, RGD1565889, Rnf103, Rnf139,
Rnh1, Rpl10a, Rpl29, Rps17, Rps3a, Rtcb, Samm50, Sat2, Sc5d, Sds, Sec11a, Secisbp2l, Selenbp1, Selenop, Serf2, Serpina10, Serpina3c, Serpina3m, Serpind1, Serping1, Sert1, Sft2d2, Sgta, Shank3, Shfl,
Slc22a18, Slc25a25, Slc25a30, Slc25a45, Slc39a8, Slc40a1, Smad5, Smpd1, Sparc, Spcs3, Sptbn1, Srd5a1, Srrm1, Stac3, Steap3, Stt3b, SULT1C1, Sult1e1, Sult2a1, Sumo3, Tcp1, Tdrd7, Tent2, Thnsl2, Tln2,
Tmed7, Tmed9, Tmem50a, Tob2, Tpcn1, Trib1, Trim28, Tsc22d1, Tst, Ube2b, Ugt2b15, Unc5a, Unc93b1, Urah, Uso1, Vkorc1, Wbp1l, Zbtb7a, Zeb1, Zfhx4, Zfp36, Zfp36l1, Zfp513, Znrf1
